Organism: Mus musculus
Source: Enrichr library HDSigDB Mouse 2021
Set type: gene signatures collected for Huntington's disease research
Resource: https://www.hdinhd.org/

Genes (154):
Vill, Ddit4l, Nwd2, Enpp6, Rreb1, Grm1, Anxa2, Cpne4, Klhl1, Tek, Col17a1, Ppp4r4, Tnnt2, Inhba, Pcdhb2, Kdr, Zap70, Trim59, Chdh, Hlf, Pcdh11x, Tmem267, Fst, Plekho2, Rtn4rl1,
Adora2a, Polr2a, Syde2, Scn4b, Cxcl12, Dusp14, Fat1, Onecut1, Ankrd35, Arpp19, Zbtb18, Epyc, N4bp2, Ier3, Srarp, Plekhg4, Id4, Itih3, Slc4a11, Nt5dc3, Tet2, Podxl, Tmprss5, Fbln1, Nagk,
Tpm2, Tafa2, Stc1, S100a10, Cchcr1, Necab1, Hrk, Prox1, Cep164, Rnf182, Camk1g, Abhd1, Nrip3, Galnt17, Cacnb2, Rdh12, F13a1, Fahd2a, Icam1, Slc45a3, Pter, Tmprss6, Syt10, Vwf, Pglyrp1,
Hipk4, Mid1, Tpx2, Rgs4, Vrk1, Tagln, Sfmbt2, Prg4, Flnc, Ryr1, Homer1, Perm1, Pld6, Lrrtm1, Clspn, Tmc3, Mgp, B3galt2, Wt1, Rasl11a, Cldn5, Abi3bp, Itga5, Fbln5, C1ql3,
Lmo2, Nxph4, Krt222, Nnt, Rab3c, Jag1, Myo5c, Avp, Acvrl1, Neto2, Itga4, Atraid, Il2rg, Dcn, Nr2f2, Clec2f, Gpx6, Amigo2, Arpp21, Tbc1d4, Gask1b, Bdnf, Nptxr, Cbx4, Etnppl,
Wdfy1, Nfya, Clec14a, Sertm1, Acy3, Pdzd2, Atp10b, Cyp1b1, Asl, Phex, Penk, Sec14l3, Lmx1b, Slc38a5, Deptor, Col2a1, Pcp4, Sox9, Ltk, Tafa1, Slco2a1, Pcdhga2, Lcat, Tanc1, Cnr1,
Pdp1, Upb1, Mcub, Ppm1e

Gene set: Differentially Expressed Genes In Striatum Of HdhQ111 Mice GSE64478
Study: GSE64478
